Set: 7d CCL4
Species: Rattus norvegicus
Database: Enrichr library TG GATES 2020
Set type: genes differentially expressed in rat or human cells and tissues after a compound
Resource: https://toxico.nibiohn.go.jp/english/

Genes (367):
Dhrs13, Armcx3, Mmp12, Napsa, Rbm39, S1pr1, Smc4, Uggt1, Dram1, Ncor1, Edem2, Abcg5, Klf12, Aurkb, Npdc1, Mad2l1, Acot1, Arhgap11a, Upp1, Pcsk6, Tbc1d1, Wee1, Nsd3, Ssr4, Cotl1,
Gpnmb, Egr2, Zdhhc2, Slco1a6, Defb19, Reep5, Paox, Comtd1, Inmt, Lepr, H2bc21, Adgrb1, Nup210, Slc66a3, Oxct1, Cavin3, Serpina4, Msl3l2, Nrcam, Msn, Ost4, Cmya5, Slc39a11, Hopx, Prodh1,
Fxyd5, Gstm7, Chpf, Atad2, Cdca3, Senp2, Nutf2, Cdc20, Rad17, Chchd6, Rangrf, Ablim3, Crem, Ces1d, Selenom, Cstpp1, St8sia1, Enc1, Casp4, MUP8, Me1, Incenp, Slc1a3, Tlcd3a, Klf11,
Sik2, Usf2, Kif22, Slc18a1, Esco2, Ppp1r18, Laptm5, Sh3bgrl3, Pfkfb3, Tcf19, Plcxd2, Adcy5, Spp1, Ppp1r15a, Igsf6, Fcer1g, Bcl6b, Chrm4, Lect2, Mki67, Gstm3, Epcam, Gabbr1, Cxcl16, Zfp213,
MCHM2, Nusap1, Tceal9, Spc25, Vldlr, Irak1, Rexo2, Top2a, Sez6, Pabpc4, Lrrc51, Arhgap25, Fxyd2, Mcm4, Inpp5d, Abcc3, Heph, Qtgal, Dph3, Ssr1, Cyp4b1, Ednrb, Man1b1, Acot4, Ssr2,
Bub1, Aldh1a3, Sec61a1, Saraf, Kif23, Mlec, Rps5, Kifc1, Prkcb, Dao, Gpx2, Zcchc8, Tafa1, Calu, Brcc3-ps7, Gucy1b2, Hspa1a, Prc1, Ap1s2, Cers6, RT1-CE5, Mex3b, Acot9, Abcg8, Sparcl1,
Il2rg, Glyatl2, Pmepa1, Serpina7, Tnfrsf9, Ivd, Ppp2r2a, Kif20b, Usp9x, Shcbp1, App, Gadd45a, Sebox, Shroom1, Cybb, Cpb1, Tyrobp, Hmgn3, Klf2, Acot2, Ezr, Cd276, Ddost, Fabp4, Lcn2,
LILRB4A, Fcnb, Plekhh1, Manba, Bhlha15, Gaa, Dhx37, Afap1l2, Anxa7, Ptgis, Itgax, Gpld1, Slc4a4, Klf6, Thumpd1, Elmo2, Asns, Nol3, Nucb2, Vnn1, Gas5, Aspm, Pla2g2d, Slc15a3, Sec11c,
S100a10, Slc2a6, Crat, Ppic, Snx10, Cd53, Ube2c, Stx17, Cd200r1l, Flvcr2, Homer3, Igfbp5, Mt2, Lgals3, Fbn1, C5ar1, B4galt2, Parp6, Fgf21, Igfbp2, Cdk1, Lbp, Crip1, Ccl3, Pbsn,
Atp5if1, Fkbp11, Srfbp1, Gde1, Stac3, Rbl1, Tubb5, Phgdh, Itsn2, Abtb3, Spin2b, Fam193a, Mgam, Ca1, Unc93b1, Ccl26, Pbk, R3hdm2, GM14744, Atf3, Smc2, Pck2, Mms22l, Tlr1, Cnnm2,
Shc4, Cenpn, Clec7a, Fan1, Arl11, Hm13, Ptk2b, Csrp2, Sass6, Ctsd, Cmtm7, Cd44, Ccna2, Zfp367, Cdkl2, Mmp3, Mdh1, Cebpz, Rrm1, Mme, Tagln2, Pvr, Hid1, Cyp4a1, Leng1,
Chek2, Hspb1, Slc34a1, Six3, Bpifb1, Ect2, Tusc3, Ppp2r1b, Psca, Dennd2d, Cd86, Klf4, Lox, Acsbg1, Josd2, Tmem245, Jam2, LOC102546992, Myo1c, Slc25a12, Pmm1, Coro7, Wnk1, Ces1c, Cyp4a3,
Rgs5, Espl1, Ca3, Cttnbp2nl, Arhgef2, Akr7a3, Gask1b, Ech1, Coro1a, Rab30, Mdm2, Mfap3, Shb, Capg, Isyna1, Cd300a, Mcm5, PRSS43, Lsp1, Cxcl13, Nupr1, Timp1, Mad1l1, Bhlhe41, Asb5,
Tmem258, Cyba, Cystm1, Jak2, Inhbe, Acp3, Bckdhb, Hsdl2, Rab3d, Guk1, Pter, Cenpq, Eogt, Slc9d1, Scrg1, Hmmr, S100a4, Rpa2, Pclaf, Dhrs7b, P4ha1, Rcn1, Gbp7, Clec12a, Ikbip,
Arsb, Gngt2, Hspb2, Ifngr2, Nrg1, Rab32, LOC102550606, Melk, Mcm6, Ccl4, Cpq, Myof, Trib3, Dnajc10, Slco3a1, LOC100909782, Pla2g12a
